malathion
Homo sapiens, Harmonizome dataset LINCS L1000 CMAP Chemical Perturbation Consensus Signatures

A diester that is butanedioate substituted by a (dimethoxyphosphorothioyl)sulfanediyl group at position 2. (Chemical Entities of Biological Interest Ontology, CHEBI_6651)

Set type: small molecule perturbation
Association: gene-small molecule associations by differential expression of gene following small molecule perturbation
Measurement: gene expression by L1000 assay

Increased expression (2):
ABCC5, CHN1

Decreased expression (2):
- HSD17B11 (hydroxysteroid 17-beta dehydrogenase 11)
- INPP4B (inositol polyphosphate-4-phosphatase type II B)
